Organism: Homo sapiens
Source: Harmonizome dataset Carcinogenome Chemical Perturbation Carcinogenicity Signatures
Set type: small molecule perturbation
Association: gene-small molecule perturbation associations by differential expression of gene following small molecule perturbation
Measurement: gene expression by L1000 assay

Increased expression (39):
- P4HTM (prolyl 4-hydroxylase, transmembrane)
- ABCC5 (ATP binding cassette subfamily C member 5)
- HERC6 (HECT and RLD domain containing E3 ubiquitin protein ligase family member 6)
- NUDT9 (nudix hydrolase 9)
- NOTCH1 (notch receptor 1)
- INPP4B (inositol polyphosphate-4-phosphatase type II B)
- CARMIL1 (capping protein regulator and myosin 1 linker 1)
- SNAP25 (synaptosome associated protein 25)
- DYRK3 (dual specificity tyrosine phosphorylation regulated kinase 3)
- CEBPD (CCAAT enhancer binding protein delta)
- ABHD6 (abhydrolase domain containing 6, acylglycerol lipase)
- E2F2 (E2F transcription factor 2)
- LOC122526780 (uncharacterized LOC122526780)
- PPARG (peroxisome proliferator activated receptor gamma)
- BZW2 (basic leucine zipper and W2 domains 2)
- ABCC8 (ATP binding cassette subfamily C member 8)
- MAP3K4 (mitogen-activated protein kinase kinase kinase 4)
- TAC4 (tachykinin precursor 4)
- IKZF1 (IKAROS family zinc finger 1)
- KLHL21 (kelch like family member 21)
- GARRE1 (granule associated Rac and RHOG effector 1)
- IKBKE (inhibitor of nuclear factor kappa B kinase subunit epsilon)
- RPS6KA1 (ribosomal protein S6 kinase A1)
- DCUN1D4 (defective in cullin neddylation 1 domain containing 4)
- MAP3K12 (mitogen-activated protein kinase kinase kinase 12)
- GPATCH8 (G-patch domain containing 8)
- CORO2A (coronin 2A)
- FAM53C (family with sequence similarity 53 member C)
- ADO (2-aminoethanethiol dioxygenase)
- GREB1L (GREB1 like retinoic acid receptor coactivator)
- RASA4B (RAS p21 protein activator 4B)
- GPER1 (G protein-coupled estrogen receptor 1)
- DCUN1D1 (defective in cullin neddylation 1 domain containing 1)
- STXBP2 (syntaxin binding protein 2)
- NFATC4 (nuclear factor of activated T cells 4)
- NUBP2 (NUBP iron-sulfur cluster assembly factor 2, cytosolic)
- NOL3 (nucleolar protein 3)
- HYOU1 (hypoxia up-regulated 1)
- KYAT1 (kynurenine aminotransferase 1)

Decreased expression (40):
- POLR2I (RNA polymerase II subunit I)
- IARS2 (isoleucyl-tRNA synthetase 2, mitochondrial)
- CDC20 (cell division cycle 20)
- CCNB2 (cyclin B2)
- LDHD (lactate dehydrogenase D)
- DHRS7 (dehydrogenase/reductase 7)
- WASHC4 (WASH complex subunit 4)
- HSPB1 (heat shock protein family B (small) member 1)
- CNDP2 (carnosine dipeptidase 2)
- GOLT1B (golgi transport 1B)
- OXA1L (OXA1L mitochondrial inner membrane insertase)
- COX6B1 (cytochrome c oxidase subunit 6B1)
- PLEKHJ1 (pleckstrin homology domain containing J1)
- NT5DC2 (5'-nucleotidase domain containing 2)
- TBCB (tubulin folding cofactor B)
- DNM1L (dynamin 1L)
- GNAS (GNAS complex locus)
- CAPNS1 (calpain small subunit 1)
- VDAC1 (voltage dependent anion channel 1)
- THAP11 (THAP domain containing 11)
- RBM42 (RNA binding motif protein 42)
- HSD17B11 (hydroxysteroid 17-beta dehydrogenase 11)
- ZNF146 (zinc finger protein 146)
- PSENEN (presenilin enhancer, gamma-secretase subunit)
- TMEM147 (transmembrane protein 147)
- LIN37 (lin-37 DREAM MuvB core complex component)
- VPS4A (vacuolar protein sorting 4 homolog A)
- GET1 (guided entry of tail-anchored proteins factor 1)
- CNBP (CCHC-type zinc finger nucleic acid binding protein)
- RGS2 (regulator of G protein signaling 2)
- TMEM184C (transmembrane protein 184C)
- CSNK2B (casein kinase 2 beta)
- CYFIP1 (cytoplasmic FMR1 interacting protein 1)
- GPBP1L1 (GC-rich promoter binding protein 1 like 1)
- SH3BGRL3 (SH3 domain binding glutamate rich protein like 3)
- ZMIZ1 (zinc finger MIZ-type containing 1)
- EIF2B2 (eukaryotic translation initiation factor 2B subunit beta)
- ACTN4 (actinin alpha 4)
- TUBA3C (tubulin alpha 3c)
- DDX41 (DEAD-box helicase 41)

Set: CRCGN012_HEPG2_24H:M10
chloroform 4.97 um perturbation at 24 h in HEPG2 (Carcinogenome)
